Organism: Homo sapiens
Source: CM4AI KOLF21J CRISPRi Gene Perturbation Atlas, Harmonizome

Up-regulated genes (242):
A3GALT2, ABCA4, ADCY1, ADGB, ADH1A, AKR1C8, ALDH6A1, ALG10B, AMPD1, APOC2, APOC4, ARHGAP15, ARHGDIB, ARL5A, ARMH2, ARRDC5, ASB10, ASB11, ASPA, ATOH8, ATOSA, BICRAL, BPIFB4, BTK, C17orf114,
C1QL2, C2orf66, C7orf57, C8orf82, C9orf152, CACNG3, CALHM5, CBLN3, CCHCR1, CCN6, CCPG1, CCR9, CD200R1, CD22, CD48, CDH17, CDK20, CELSR1, CFAP47, CFHR4, CLCC1, CNPY1, CNTN6, COX7A1, COX7A2,
CPA2, CPA6, CPED1, CPHXL, CRYBB2, DEMA1, DHH, DLK2, DLX4, DRD5, DRICH1, DUSP28, EFR3B, EGR2, EIF1AX, EPHB3, ERVV-1, ESR1, EXOC3, EXOC5, F13B, FCAR, FCN3, FGD2, FGF17,
FGL2, FOLR1, FOXK1, GAGE10, GC, GCSAM, GDF7, GEMIN8, GHRH, GJD2, GJD4, GLB1, GLOD5, GOLGA8Q, GPR132, GPR55, GPRC6A, GSK3A, GSTT4, H2BK1, HAMP, HCFC1, HEBP1, HELT, HES3,
HLX, HPR, HPX, HSF4, HSPA13, HSPE1, ID1, IL19, ILDR1, INSR, IRX6, ITGA5, KCNA2, KCNK9, KLHDC1, KLK15, KLK7, KMO, KRT81, KY, LARP1, LHX1, LIPC, LMO3, LONRF3,
LRRC24, LRRC63, LRRK2, MB, MESP1, MKRN2OS, MMP13, MMP3, MS4A4A, MS4A6E, MST1, MSX2, MXRA5, MYH2, MYOM3, N4BP3, NEUROD1, NHERF4, NIT1, NLRP14, NLRP3, NME5, NOS2, NPAP1, NPAS4,
NR1I2, NT5C1B, OCM, ODAPH, OR11A1, OR14J1, OR1C1, OR2A1, OR2A42, OR56B1, OR6J1, P2RY8, PARVG, PCDH8, PCDHAC2, PCDHB9, PDCD1LG2, PDXDC1, PELI1, PHF20, PLA2G12B, PLN, PPA1, PPEF1, PPP1R10,
PPP1R36, PRDM7, PRR20G, PRR4, PRSS41, PTGDR2, PTH, PTP4A1, PTPN20, PVRIG, RAG1, RALGAPA1, RDH10, RERGL, RGPD2, RGS8, RHEX, RND2, ROPN1, RPL13, RRAD, RSPO3, SACK1A, SAMD11, SAPCD2,
SEMA6B, SLC16A8, SLC17A8, SLC32A1, SLC38A3, SLC48A1, SLC51B, SLX1A, SMYD1, SOX21, SPAG8, SPINK6, SPMIP1, SPRR2F, STAP1, TAF9, TARM1, TAS1R3, TAS2R13, TBX22, TCEA3, TEKT1, TENT5D, TEX53, TFG,
TLR1, TMEM18, TMEM235, TMEM272, TMEM50A, TPPP3, TSPYL6, TTLL13, UCN, UNC13C, USP44, UVRAG, VDAC2, VTCN1, VWA5B2, ZNF225, ZNF526

Silenced gene: ZNF143
